# CPC013 PC3 6H-BRD-K15592317-10.0

Organism: Homo sapiens
Source: Enrichr library LINCS L1000 Chem Pert
Set type: genes differentially expressed after treatment with a drug or compound
Resource: https://clue.io/

Up-regulated or higher (67):
CCHCR1 BCL10 NPBWR2 CALY TOR1AIP1 KIAA0894 ITGB3 PMPCA B9D2 DLEC1 LRPAP1 NOS3 CCT8 NPR2 ALOX5AP ST3GAL6 EPS8 AP2S1 PNLIPRP2 ACTG1 RARB ABCF2 ADH5 CMAS L1TD1
PTGDR EI24 ASRGL1 NR0B2 TBC1D31 UBE2C RFC5 EMC7 PHKB HSPA1L CDH3 AURKA BTF3P11 TCP11L1 MFSD1 APEH IFNGR1 L1CAM CBLL1 YIPF1 ANP32A NRIP3 C2CD5 GJB3 NR2F6
IPO7 ATP2B1 DPT ALDH9A1 HSD17B11 SNCA IL1R2 CDHR1 BCR ATF4 DDX28 CA14 ETV2 ATXN10 PMP22 GREM2 BTBD3

Down-regulated or lower (24):
ABCC8, ADAMTS2, PUM2, CPS1-IT1, GYPA, SCARB1, KEAP1, DAG1, GYG2, SNHG20, ELSPBP1, ATP2B2, C2CD2, C2, HADHA, ASGR1, COPB2, DR1, C19orf53, PHGDH, ABCC6, LPGAT1, TUBB6, IFRD2
